NR2F6 knockdown 96h HT29
Homo sapiens, Enrichr library L1000 Kinase and GPCR Perturbations

Set type: genes differentially expressed after knockdown, knockout, mutation or overexpression of the named gene
Resource: https://clue.io/

Up-regulated or higher (300):
MOS, GNB5, HLA-DRB6, SLC35F6, CDKN1A, ADRB1, OBSCN, LONRF3, BFSP2, NECTIN1, ZFY, NUDT9, ROBO4, FAM224A, GSC2, PLD1, CRHR2, JAK3, IFIH1, AKIRIN2-AS1, RXFP3, DOC2A, TF, P2RX2, HIF3A,
PPARD, NOP14-AS1, VENTXP1, TNXB, OR3A2, SLC4A5, PPIAL4A, TULP1, SNAP25, RPS6, IL10, MTHFD2, MYH6, MAN1A2, CDKL5, TBX1, BMP8B, GFOD1, GLRA1, PPP2R5A, FGF23, SCARB1, FFAR3, FSCN2, LINC01587,
FOXD3, PTTG2, APBB2, LOC202181, H3-4, MYH15, GUCY1B2, HCRTR1, RERE, GPR25, PPP4R2, RBMXL2, CT55, FEZ2, IGF2R, HOXA11, B3GNT4, PCDHGA11, PACSIN3, NSFL1C, SGSM3, PIN1P1, CIAO3, RPL3L, RRN3P1,
THAP3, IZUMO4, CYP7B1, SLC67A1-AS, SNED1, VCX2, CYP2U1, CLTA, TLR8, CNGB3, RAP1GAP, GARNL3, SLC25A42, PSPN, IGSF9B, AANAT, LOC440792, AXIN1, NPHS1, MYL7, LGALS8, ZNF343, HTR1A, SOX14, MTNR1A,
KEAP1, ST3GAL5, CAMK2A, DRD4, EAPP, OR7E19P, GPR32, GAD2, ANKRD36BP2, SYT5, DMC1, ANKRD2, CIRSR, IGHG1, POM121L2, KRT36, KCNIP2, KRTAP5-9, TACR3, SIGLEC8, LIM2, B3GALT5, ASCL2, NKX2-5, FTL,
SQSTM1, FLRT1, TBL1Y, CEACAM4, CACNG1, ZPR1P1, ARSD, FEM1C, OBP2A, RBP3, HCG9, NOL12, GNAT1, SPP1, LLPH, SZT2, OR1F2P, HSD17B10, NEUROG3, RPS19, KIF24, PCSK6, RRP7A, LUZP4, LDB3,
NTN3, H1-1, OTUD7B, SYT13, MCFD2, HES2, PLOD3, ATP1B4, SEMA3D, EFNA2, CRYBA1, CYSLTR1, ACSBG2, TTC22, PCDHGB5, OR10H2, DRD3, HCRT, OXT, POU3F3, ZNF771, GFRA3, PRORP, MIP, IFNA6,
EDEM1, LOC100294145, CACNA1E, KIF25-AS1, MYCNOS, PBOV1, SEL1L, OR7A17, PFKFB4, HFE, POLD4, WNT6, KIFC3, GRIK4, S100A6, SPDEF, PHF3, OR7A10, ADGRF1, ANP32CP, TRPM6, KLHL35, ZNF280A, GUCY2D, PDE12,
NOS1, SAA3P, CCAR2, RHBDL1, OVOL1, A4GNT, ERICH1, PLA2G3, MBL1P, COL19A1, TBX6, FAT1, SOX1, MGAT5, CACNA1G, TAOK2, OAZ3, ARHGDIG, FOXD2, LPAL2, SETDB1, MAS1, PSEN2, HPSE2, ADRB2,
ACOXL, ITGB5, GPR45, ADAM18, PTDSS2, RABEP2, IGLV6-57, CCL23, RBM6, MTMR8, PRDM8, PRICKLE3, DNM1, TBX4, MYH7B, FOXB1, HCG4, LHX5, POU6F2, SNTB2, ADRA1A, KCNA2, NALF2, LRRC3, ASMTL-AS1,
SLC48A1, MYBPC3, BMP10, ESS2, WASF3, PRELP, FOXL1, LCN1, FCGR1A, H2AC4, LRIT1, CAMK1G, GPR68, TEX28, DISC1, FETUB, RAX, IL3, TAS2R13, OTOF, XYLB, SLC14A2, DCHS2, GAS8-AS1, SLIT3,
CATSPERZ, PYGO1, ANKS1B, PEX16, CDC25B, CHRD, OPRD1, SLC49A3, HMOX1, PRKCG, C3orf36, DOCK9, HS3ST3B1, AFF1, PMCHL1, ABCB9, VSX1, BMP8A, ITGB1, CNGB1, PDX1, PLA2G2E, FOXE1, TIAM1, CAPN10

Down-regulated or lower (300):
ACOT11 ADAM22 ADGRG3 AGFG2 AGRP ANAPC13 ANGEL1 APAF1 APBB3 ARMC7 ARMC8 ASCL3 ATG10 AURKA BABAM1 BBS10 BBS7 BBS9 BICDL1 BIRC5 C10orf88 C22orf46P C2CD5 CACNA2D1 CACTIN
CCDC15 CCHCR1 CD8B CDADC1 CDC20 CDCA8 CDKL3 CEP104 CIAPIN1 CMKLR2 CNPPD1 CSNK1G1 CSTF2 CTAGE1 CYP4A22 CYREN CZIB DCAF15 DCAKD DCLK2 DDO DDX19A DGCR5 DHODH DIAPH3
DNAH3 DOCK5 DRD2 DSCC1 DYM DYRK1A E2F1 EEF1A1 EEF1G EIF2AK1 ELAC1 ELAVL2 ELOVL6 ELP4 EPPIN ERCC8 ETAA1 EXOG EXOSC2 F2RL3 FAM149B1 FAM182B FAM66D FANCI FASTK
FBXO21 FEN1 FKBP8 FLJ11292 FLJ11710 FLT3LG G3BP1 GALR1 GAPDH GFOD2 GINS3 GNL3LP1 GOLT1B GOSR2 GP6 GPR176 GTPBP3 H2AX H4C4 HADH HAP1 HAUS5 HDAC6 HEATR3 HECW1
HGH1 HMGCR HNRNPK HRH4 HSPB1 HTR6 ID2B IFT56 IKZF2 INCENP ISG20L2 ITGA2B ITGAE ITGB1BP1 KDM4D KIAA0087 KIF2C KIF4A KIFC1 KLHL20 KLRC4 KNTC1 LBR LCT LILRA4
LINS1 LMTK2 LOC100287590 LOC100506162 LOC647070 LOC729164 LRRC37BP1 LSM4 MAP7D3 MAU2 MBD2 MCM3AP-AS1 METTL2B MKS1 MRM1 MRPL12 MRPL20 MRPS11 MS4A5 MTCL2 NAT8B NCAPG2 NKAIN1 NME8 NMT1
NPAT NR2F6 NRF1 NUDT7 NUP37 NUP85 OCEL1 OCLM OR10J1 OR12D2 OR2H2 ORC3 PADI4 PAH PAK5 PARD6A PARP1 PARP16 PCDHB1 PCNA PCNX4 PDE1C PHLPP2 PIK3R2 PIWIL2
PKLR POLE POLG POLR2C POLR2I POT1 POU6F1 PRDM11 PRKD1 PRMT2 PROZ PRPF4 PSMC3IP PTPRS RAD51C RAD51D RARS1 RECQL4 RECQL5 RFC4 RGS7 RIMS1 RIT2 RNF123 RNF8
RPL19 RPL23A RPL27 RPL30 RPL32 RPL37 RPL39 RPL41 RPL7A RPL9 RPLP0 RPLP1 RPS10 RPS13 RPS18 RPS23 RPS24 RPS27 RPS2P45 RPS4X RUNX2 SARDH SAYSD1 SEC14L3 SENP5
SETD4 SH3BP2 SHMT1 SLC12A3 SLC16A8 SLC25A16 SLC30A5 SLC35A2 SLC35E1 SLITRK5 SMIM8 SOX30 SPHK2 SSTR1 STMN1 STOML1 STRADA SURF1 SUV39H1 SYDE1 SYNJ1 TAS2R14 TAS2R8 TBC1D29P TBCCD1
THAP11 TKFC TMCC2 TMCO1 TMED7 TMEM109 TMEM212 TMPO TOP3A TPT1 TRAIP TREML2 TRGV5 TRMT5 TRPC3 TRPM3 TSPAN2 TXLNA UBE3B UBE3C UBQLN4 URB1 USP22 VIPR2 VPS28
WDR73 WDTC1 WIZ WRAP53 WRNIP1 WWP2 ZC3H7B ZDHHC17 ZDHHC4 ZFP37 ZNF142 ZNF197 ZNF221 ZNF287 ZNF329 ZNF358 ZNF45 ZNF473 ZNF493 ZNF696 ZNF783 ZNF839 ZSCAN9 ZW10 ZZEF1
